# pirenperone

Organism: Homo sapiens
Source: DSigDB
Evidence: expression signature from Connectivity Map microarrays

Up in PC3 cells (1):
LDLR
